# Impact Runx3 Mature Responses GSE81885 1

Organism: Mus musculus
Source: Enrichr library RNAseq Automatic GEO Signatures Mouse
Set type: genes differentially expressed between conditions of a GEO RNA-seq study

Up-regulated or higher (250):
Dusp1, Rigi, Kdm6a, Espn, Ikzf1, Snx2, Iffo2, Tespa1, Rnf19a, Plagl1, Inppl1, Il21, Dennd2d, Me3, Cd247, Gata3, Smad3, Tgfb3, Slamf6, Ablim1, Phldb1, Ikzf3, Ptpn1, Ripor2, Lrig1,
Gm12901, Egr2, Nsmce1, Capg, Tnfrsf26, Nrp1, Ass1, Batf, Angptl2, Smox, Id3, Cyth1, Luzp1, Bcl2, Lax1, Gm8369, Prag1, Runx1, Sla, Tnfsf8, H2ac1, Tox, Mgst2, Pou2f2, Cd40lg,
Kdm7a, Mgrn1, Dusp4, Mapk11, Maf, Mt3, Jarid2, Heg1, Rnf157, Acsl3, Ifi203, Msi2, Cemip2, Nod1, Sh2b3, Fyn, Bcl9l, Bcl2l11, Ikzf2, Pink1, Serinc5, Uba7, P2rx7, Pik3c2b, Slfn2,
Shisa5, Cxcl10, Polg, Lif, Tspoap1, Trib1, Serinc3, Gm26992, Il6ra, Mboat1, Kif13a, Mndal, Ssh1, Sell, Sesn3, Nek7, Ighm, Baiap3, Gpcpd1, Hjurp, Eea1, Bcl6, Pou6f1, Btg1, Rnpepl1,
Parp14, Aff3, Icos, H2-Q4, Asap1, Vwa5a, Trim8, Lpp, Rere, Rgs10, Unc119b, Anp32a, Prkd2, S1pr1, Trp53inp1, Sh2d1a, Stx11, Ifi206, Oas1a, Tspan32, Anxa11, Bmp7, Epsti1, Arhgap25, Bahd1,
Sorl1, Vrk1, Mapre2, Arhgap4, Snrk, Ncoa7, Trim56, Il6st, Ccm2, Tnfrsf25, Ikbke, Camk2d, Tubb2b, Pou2af1, Ets1, Gimap3, Sbk1, Cd83, Itpr2, Zfp36l1, Eeig1, Phf11c, Map4k4, Tspan5, Prkcq,
Ptrh1, Zfp395, Arl5c, Irf2bp2, Susd6, Cd44, Tnfaip8, Sec14l1, Tmem50b, Gsdmd, Nr4a1, Rabgap1l, Galnt10, Cd9, Helz2, Btla, Apobec2, Lgals9, Actn1, Slfn5, Bcl3, Sema4b, Ifi27l2a, Cirbp, Nsg2,
Pdcd4, Lrrk2, Mov10, Pml, Celsr1, Zeb2, Abtb2, Dclk1, Bin2, Nfatc1, Casp4, Plekhg2, Hpcal1, Cbfa2t3, Lbh, Itgb1, Klf3, Cxcr5, Azin1, Ehd2, Evl, Pak6, Ptprc, St6gal1, Trib2,
Tcf7, Hivep2, Nfkbia, Cd4, Sfxn3, Elk4, Tmco4, Plekho1, Cd37, Rinl, Lyl1, Ptpn11, Stk38, Pdlim1, Pecam1, Selenow, Tmem154, Slfn1, Ece1, Ssh2, Ube2d1, Il16, Herc6, Ifnar2, Kbtbd11,
Dzip1, Coro2b, Gimap6, Tigit, Arap2, Stat2, Fam117a, Dpp4, Atp2a3, Fos, Dnah8, Eno2, Rasgrp1, Spred2, Oaf, Socs3, Aff1, Slc43a1, Irf7, Rassf2, Tmem131l, Zc3h12d, Ifih1, Usp6nl, Arhgef3

Down-regulated or lower (250):
Mrpl38, Impdh1, Lamc1, Tle1, Josd1, Mt1, Plcg2, Cd59b, Cd24a, Chst11, Slc35h1, Scarb1, Ncln, Zmynd19, Klrk1, Lrrk1, Cct3, Slc19a1, Galnt3, Phf20, Rbpj, Nopchap1, Tuba4a, Nhp2, Slc2a3,
Cldnd1, Hsp90ab1, Sap30, Gm9797, Mbd2, Gcnt1, Gm7666, Ca12, Ddx3y, Gcat, Tspan4, Traf4, Nob1, Hpdl, Epop, Tufm, Timcc, Il1b, Cpox, Rnf126, Thop1, St14, Socs2, Syce1, Slc29a2,
Tomm5, Nedd4, Nolc1, Prkar2a, Riox2, Gaa, Cables1, Usp36, Bop1, Pusl1, Nebl, Ccr2, Lonp1, Eno1, Scap, Slc7a5, Eif3b, Gtf3a, Serpine2, Hspbp1, Klrg1, Tnfrsf9, Rangrf, Alad, Ctla2b,
Gtf2h1, Mybbp1a, Ero1a, Nme6, Serpinb9, Ppid, Lrpprc, Rpn1, Fpgs, Scamp4, Cdc34, Carm1, Noc2l, Hsp90b1, Akap1, Abcb1a, Nsun2, Hsph1, Gm10288, Myo10, Trmt1, Utp4, Ldha, Dhrs7b, Xpot,
Atad3a, Emb, Ifrd2, Cyb5r1, Eif4a-ps4, Prkce, Shmt2, Utf1, Pgrmc1, Cd8b1, Iars1, Dhodh, Spats2, Gm19680, Nkain1, Itgax, Eps8, Tmem109, Timm50, Ctla2a, Ttc27, Ruvbl2, Aprt, Dgkh, Mogs,
Pabpc4, Sephs2, Lratd2, Rrbp1, Eif2s3y, Ydjc, Slc30a4, Mid1, Gsto1, Csf3r, Sigmar1, Serpinb6b, Fdx2, Dhcr24, Nomo1, Bcl2a1d, Slc39a6, Gm10146, Klrc1, Bsg, Got1, Prep, Prf1, Gzma, Gzmb,
Ugcg, Gm7336, Padi2, Tmem97, Cdh17, Adamts14, Mthfd1, Ntpcr, Bcat1, Lad1, Rhbdf2, Nars1, Rfk, Phb2, Mif, Srm, Mars1, Ppp1r14b, Alg1, Nudc, Prmt5, H2-Q10, Rpl10a-ps1, Ccnd2, Otud6b,
Otulin, D16Ertd472e, Abcb1b, Ptprk, Tg, Cfap91, Kdm5d, Magohb, Fam241a, Pfas, Hopx, Slc39a14, Batf3, Cd8a, Syngr2, Ybx3, Creld2, Epas1, Uty, Slc3a2, Carnmt1, Rcc2, Pcna-ps2, Tomm40, S100a9,
Krtcap2, Bcl2a1b, Rnf149, Slc29a1, Tnfaip2, Npm1, Mrpl12, Cercam, Cst7, Arhgdig, Med12l, Ahcyl, Gm8741, Gart, Dnph1, Prps1, Dnajb6, Dync2i2, Dip2c, Nop16, Dohh, Il12rb1, Bri3bp, Shmt1, Lap3,
Hspe1, Dctpp1, Nfil3, Lmtk3, Fkbp4, Pwp2, Egfl7, Rrp9, Ppp3ca, Dhrs13, Atp8b4, Nagpa, mt-Nd3, Prdm1, Slc7a1, Bspry, Noa1, Ggh, Fastkd2, Gde1, Cad, Chlsn, Il2ra, Wdr46, C1qbp

Study: GSE81885
